Organism: Homo sapiens
Source: Harmonizome dataset LINCS L1000 CMAP Signatures of Differentially Expressed Genes for Small Molecules
Set type: small molecule perturbation
Association: gene-small molecule associations by differential expression of gene following small molecule perturbation
Measurement: gene expression by L1000 assay

Increased expression (63):
GSPT2, IL32, PLK1, LIMCH1, CPB1, KRT17, 1060P11.3, RACGAP1, CHRDL1, XYLT1, FLRT2, CXCL13, CYFIP2, SOX9, SMC1A, SCRG1, EDNRB, BCHE, MS4A4A, APOD, LAPTM4B, ARMCX1, XPO7, G3BP1, C1QB,
RUNX3, CD14, AURKA, EIF5A, SARAF, SCN3A, CD163, GBP1, DCLK1, RGS1, CYBB, RARRES1, TMEM45A, VCAM1, S100A13, CYP51A1, KRT14, BIRC3, CCN3, PAPSS2, NNMT, HOPX, PDE4B, OLFM1, LONP2,
KIF14, FOS, CCL19, MTUS1, TNC, PLXNC1, NTRK2, HDGFL3, CTH, PMP22, KIF2C, PBK, PCSK1

Decreased expression (44):
- SCGB2A1 (secretoglobin family 2A member 1)
- MSH6 (mutS homolog 6)
- CDV3 (CDV3 homolog)
- TRDV3 (T cell receptor delta variable 3)
- SLC16A1 (solute carrier family 16 member 1)
- LRIG1 (leucine rich repeats and immunoglobulin like domains 1)
- WNT5A (Wnt family member 5A)
- SFRP1 (secreted frizzled related protein 1)
- ANXA1 (annexin A1)
- AHSG (alpha 2-HS glycoprotein)
- DHRS9 (dehydrogenase/reductase 9)
- IGF2BP3 (insulin like growth factor 2 mRNA binding protein 3)
- APOA2 (apolipoprotein A2)
- ALDH1A1 (aldehyde dehydrogenase 1 family member A1)
- ADM (adrenomedullin)
- FOSL1 (FOS like 1, AP-1 transcription factor subunit)
- CD99 (CD99 molecule (Xg blood group))
- TGFBI (transforming growth factor beta induced)
- DDX3Y (DEAD-box helicase 3 Y-linked)
- GCLC (glutamate-cysteine ligase catalytic subunit)
- LOC100505650
- TSPAN5 (tetraspanin 5)
- GPC3 (glypican 3)
- LAMP1 (lysosome associated membrane protein 1)
- SRPRA (SRP receptor subunit alpha)
- CLIC4 (CLIC family member 4)
- PSEN1 (presenilin 1)
- PDIA3 (protein disulfide isomerase family A member 3)
- ADAM10 (ADAM metallopeptidase domain 10)
- LOXL1 (lysyl oxidase like 1)
- KDM5D (lysine demethylase 5D)
- ADH5 (alcohol dehydrogenase 5 (class III), chi polypeptide)
- RGCC (regulator of cell cycle)
- TXNIP (thioredoxin interacting protein)
- MYBL2 (MYB proto-oncogene like 2)
- SOX4 (SRY-box transcription factor 4)
- TRD (T cell receptor delta locus)
- IL1R2 (interleukin 1 receptor type 2)
- EIF1AY (eukaryotic translation initiation factor 1A Y-linked)
- SPOCK1 (SPARC (osteonectin), cwcv and kazal like domains proteoglycan 1)
- SERPIND1 (serpin family D member 1)
- APLP2 (amyloid beta precursor like protein 2)
- MYH10 (myosin heavy chain 10)
- RGS5 (regulator of G protein signaling 5)

Gene set: BRD-K54256913_-666_SW620_6.0_h_10.0_um
